Organism: Homo sapiens
Source: Harmonizome dataset LINCS L1000 CMAP Chemical Perturbation Consensus Signatures
Set type: small molecule perturbation
Association: gene-small molecule associations by differential expression of gene following small molecule perturbation
Measurement: gene expression by L1000 assay

Increased expression (298):
RPS10, NAP1L3, INPP5A, PCDHA2, TXNL4B, DUSP2, SH2D1A, VIPR2, EPHB4, GCG, CD99, BAHCC1, PDS5B, SYCP1, PNLIP, ARHGEF18, NIT1, SEC23IP, POLR3B, CTRB2, AGGF1, TRIB3, ARID3A, TCEAL2, ZNF423,
WASF3, HOXC4, RPS18, UPF2, NUMB, IAPP, EVL, CCNH, DGCR11, RPL7A, MYD88, LILRA3, RIOK2, MARCHF3, IL12A, CBX4, S100A4, CLCN1, PPIA, TNFSF9, CORT, DOK4, AP3B1, TAC3, TCEAL9,
CDKL3, TSPYL4, ZNF493, STMN2, MAB21L2, SLC66A3, MYT1L, MAML3, TAF9, SLC9D1, HAND1, DRD5, ADA, STARD13, NUDT11, IQGAP2, DLX2, CALB1, ASPN, IFT22, INS, CHIT1, SLC1A3, SPP1, CETN3,
PNLIPRP1, BAHD1, TNFAIP1, PRPF38B, XIAP, CBX6, CPA1, LY6H, PCBP3, WDR55, MFAP3, PIK3R1, TTYH1, DCAF6, BAK1, CHGB, LCP1, BBS7, EYA3, MMP1, ETHE1, EPM2A, RPP38, SNX27, TPP2,
RPL39L, KRT34, TAF7, NXPH4, GDPD2, GREM1, MSRB1, SIX6, PKD1, SERINC5, PRDM12, AKR1A1, PPP1R1A, FHL1, GPX3, PKD2L1, CSPG5, NSUN3, MAP2, ATP8B2, UIMC1, NPY, MGAT1, POLG2, UBE3C,
N4BP3, DUSP26, GNAO1, LMCD1, NR1I2, SLC37A1, CACNB4, ASMT, DONSON, LRRC32, FOXC1, CTRL, FABP2, CSTF3, KDM6B, EIF2B2, SSUH2, H2AZ2, STRN3, GCK, LYST, CAMKMT, SQOR, HNF4A, RAB23,
TRANK1, TDRD7, PDIA5, DNTT, E2F8, MIR9-1HG, ANKRD17, MKI67, SLC1A2, TRIM25, DPY19L2P2, RAB11FIP2, UBE2B, LINS1, SLC7A6, PPY, SIRT4, CD5, RPL21, SLC18A3, SPINK2, ARID3B, TRIM5, SREK1IP1, MUC13,
FER, BCL11B, ACAA1, PLIN1, UNC5B, CNNM1, PCNT, YIPF5, DNAAF11, CREB1, ODAD2, ARL14, KIAA0586, LLGL2, PDSS1, CCNP, LGR4, DNAJA2, ARL3, FUT7, SOSTDC1, SIRPA, ALPG, ADCY2, PWWP3A,
INSRR, PCDH8, ACVR2A, HIBCH, PDZK1, LIG4, KHDRBS2, CYP46A1, CHMP2B, DGKB, RPS23, WFDC8, MXI1, SLC27A5, ID2, TIGAR, RND2, GNPDA1, CITED2, HIC2, CA3, EIF4G3, SAMD9, LSM14B, MSL1,
ZNF589, PCDHB12, NAB2, BPTF, HDAC3, TTC33, CEP72, CARD8, INPP1, CDK7, BBIP1, SNAI1, ALDH18A1, IBSP, IRF8, SLC29A3, SEC61G, CFL1, ZNF232, LY6D, MRPL33, STAG3, DKK3, INSL5, NKRF,
ZNF292, ABITRAM, ABAT, PLCD1, TSLIG3A, SDHAF3, LRIF1, TP63, GAS1, MNX1, PNLIPRP2, TMEM50B, CEBPA, ULBP2, FKBP15, TNRC6B, PRRC1, ATP5PO, CUZD1, PEX12, GNG4, MACROH2A1, ADK, SLC43A3, TERT,
RAD51, ELN, YTHDC1, WNT5A, PPP3R1, ZNF207, ZFP37, INA, SLC1A4, CAMK2A, HSPBAP1, SHISAL1, ATXN1, NKX3-2, NXT2, PAPPA, HOXD10, VCAN, CDKN2B, BNIP1, DAD1, PLTP, MIS18A

Decreased expression (292):
EEF1A1, FN3KRP, CPQ, ITM2B, TSBP1, GPR143, TMEM8B, FANCG, ITGA9, SEC14L3, MGST2, GALC, EXO5, FOXI1, PPIEL, CUL9, SERPINB6, DYM, JHY, FBXW10B, SIX1, BAZ2B, ACSF2, CDK16, MYBL1,
CD63, THNSL2, NPVF, PAFAH2, RAMP3, ZNF76, BPHL, OGFOD3, PRPF19, TXNRD3, TYRP1, FOXN1, MLPH, LINC00588, HCP5, TNMD, SPATA20, COX15, GNG13, ATP6V1B1, ARHGEF12, S1PR5, FZD8, RANBP17, PRR14L,
FBXO7, ARHGEF5, GFOD1, BMP8B, TECTA, GSC2, PIR, ITPR2, PPP4R1, SCNN1B, TMEM109, SDC4, MRAP, NUP43, DENR, SMPDL3B, KCNMA1, ZNF391, PTP4A2, PLPP2, CAMK1, ATP6V0A4, HHAT, AQP6, PYHIN1,
NAP1L4, ATXN3L, MACROD1, PCNX2, KRTAP2-4, SLC48A1, AGBL5, UROD, LIF, ABCA5, KLRF1, TEX28, IL18R1, GUSB, NPBWR2, THAP12, ULK2, GAS6, PRKX, ANKMY1, SUSD5, TRIM44, ZIC4, CD46, GATA1,
PNPLA4, AGO1, DUS1L, KLHL22, SOX5, ZNF358, PSMB1, CEP131, NTS, IFNA5, ANAPC5, HS3ST3B1, PPT1, CCDC25, MEAF6, PCSK7, CNTN2, PSEN2, EPN3, PLA2R1, SIGLEC1, OR7C1, RBMX, SELENBP1, CEP112,
LRPPRC, TGOLN2, GLRA1, HYI, HSD17B14, LDOC1, TNFSF11, TEX261, KCNK7, DRICH1, CD19, RNASET2, OR1A2, CISD1, PPP1R26, TSN, ZMPSTE24, FGF20, LGALS13, TSPAN14, GSTT1, DNALI1, HOXA5, POMZP3, WFDC1,
NELFB, GNAT3, RNF8, PLK2, TTC38, LBH, TAPBPL, WFDC2, HACD3, FZD9, EN2, MMP27, KAZN, CRYBB3, NPFFR1, PPBP, POU3F3, CLTA, SLC5A4, ST3GAL4, TMEM222, RBBP7, RCC1L, PSMG2, CD302,
ZNF544, RPIA, CTSL, SCN9A, CTBP2, ZNF785, KLRK1, ANO10, ACSM1, RGS11, SUPT16H, CLOCK, ST8SIA3, TGFB1I1, ECI2, ARAF, OPA1, YIPF2, ADARB1, GOLGA8H, ANKRD40, NEO1, RACGAP1, PLP2, SIRT5,
LINC00667, LAS1L, ZMYM1, CDCP1, SEMA5A, ARHGAP22, CROCCP3, SLC25A42, DSTYK, EPB41L4A, CHST2, RNF125, KIAA0319L, AFG3L2, SEMA4F, NKAIN1, ASPSCR1, ALDH3A1, KAT5, RPL23AP32, DNASE1L3, SEMA3A, METTL9, SPTA1, SEC11A,
RFNG, PTPN6, EFNA2, NFE2L3, CLN6, DDB2, CST7, BPIFA1, BTG4, NAV2, RAMP2, MPPE1, PHF10, CLEC4M, FECH, WWP2, HLA-F-AS1, COBL, SCAMP2, PLOD3, PRDM8, GRAMD4, DKK4, STK39, BDNF,
PICALM, PHYH, GFRA3, TBK1, GIMAP4, SEH1L, RGS17, PPIE, RRP8, GRM7, POGLUT1, SMAD2, KLRD1, CYP7B1, VAPA, GALNT10, ATP2C2, KIF3B, TRIM3, HNRNPD, CYP3A7, HMGB3, F3, ADGRF5, TNNI3K,
MTMR2, DROSHA, STYXL1, GPRC5B, PDS5A, TACC1, TBC1D5, RDH16, ADGRV1, SF3A3, ZNF550, LIMS1, PRKAB1, EXPH5, ASAP2, SMS, FMO2

Gene set: BRD-K36099605
